Set: 3hr etoposide
Species: Rattus norvegicus
Database: Enrichr library TG GATES 2020
Set type: genes differentially expressed in rat or human cells and tissues after a compound
Resource: https://toxico.nibiohn.go.jp/english/

Genes (1568):
1700020N01Rikl 2610008E11Rikl 2610318N02Rikl 4930503L19RIK A1cf Aasdh Abca4 Abcb1a Abcc6 Abcg5 Abcg8 Abhd5 Acaca Acacb Acadsb Acan Acin1 Acox2 Acox3 Actn4 Actr1a Actr2-ps1 Acyp2 Adam17 Adam18
Adam3 Adck5 Adcy4 Adcy5 Adgrd1 Adgrf1 Adgrf5 Adgrl2 Adh4 Adnp Adprhl1 Adra1d Adra2a Adrb3 Aebp2 Aff4 Afg1l Aftph Agap3 Agfg1 Agpat3 Agrn Ahcyl1 Aif1l Aimp1-ps3
Akap1 Akap8 Akap8l Akip1 Akt1 Akt2 Aldh6a1 Aldoc ALDR5 Alg2 Alkbh5 Als2cl Amfr Ammecr1l Anapc2 Anapc4 Ankrd27 Ankrd40 Ankrd44 Ankrd52 Anks1b Ankzf1 Ano7 Antkmt Anxa8
Aopep Ap1g1 Ap3d1 Apbb3 Api5 Apln Aplp2 Apol11a App Appbp2 Arc Arcn1 Arel1 Arfgef2 Arfrp1 Arhgap1 Arhgap11a Arhgap20 Arhgap24 Arhgap42 Arhgdig Arid1b Arid4b Arih1 Arih2
Arl4c Arl5a Arl8b Armc5 Arpp19 Arpp21 Arsa Art1 Asah1 Asb1 Ascc2 Asic1 Asphd2 Aspm Asrgl1 Asxl2 Asxl3 Atcay Atf2 Atf7ip Atl2 Atl3 Atosa Atp13a1 Atp1a1
Atp6v1a Atp6v1b2 Atp8a1 Atp9a Atrn Atxn3 B3gnt2 B4galt1 B4galt2 B4galt5 Barhl2 Baz2b Bcas3 Bcat1 Bckdha Bcl11a Bcl3 Bcl9 Bclaf1 Bco1 Bean1 Begain Best2 Bex3 Bnip2
Borcs5 Bpifa2 Brd1 Brd4 Brinp1 Bscl2 Btbd10 Btbd2 Bub1 C10h16orf89 C10h5orf47 C16h8orf48 C1h19orf47 C1h6orf118 C1ql1 C2cd2 C3h9orf50 C4h2orf42 C4h2orf68 C4h3orf22 C7h12orf75 C9h6orf141 Ca11 Cacna1f Cacnb1
Cacng2 Calb2 Calcb Calcrl Camkmt Cand2 Canx Cap1 Capn8 Caprin1 Card10 Carhsp1 Cars1 Casp2 Casp3 Casp7 Casp8 Cast Castor2 Cav2 Cbfa2t3 Cbll1 Cbln2 Ccar1 Ccdc17
Ccdc66 Ccdc69 Ccdc91 Ccdc92 Ccl22 Ccl28 Ccnb1 Ccng1 Ccni Ccnl2 Ccnt2 Ccnyl1 Cct8 Cd14 Cd163 Cd247 Cd2bp2 Cd3e Cdc14b Cdc23 Cdc45 Cdh11 Cdh15 Cdh2 Cdhr5
Cdk12 Cdk13 Cdkn2aip Ceacam1 Ceacam15 Cebpg Cebpz Cela2a Celf1 Cenpf Cenpl Cep164 Cep85 Ces5a Cfd Chd1l Chdh Chl1 Chn2 Chrm5 Chrnb4 Ciita Cirbp Ciz1 Clcn5
Cldn18 Cldn25 Clec11a Clic4 Clint1 Clip2 Clk1 Clk2 Clk3 Clk4 Colq Clrn3 Clstn3 Cmah Cnksr3 Cnnm1 Cnot2 Cnot6 Cnppd1 Cntn3 Cntnap2 Cog2 Cog5 Cog7 Col26a1
Col5a3 Col8a1 Colgalt1 Copg1 Copg2 Coro2a Coro2b Cox6c-ps1 Cpap Cpne5 Cpne7 Cpsf6 Cpt1a Crebl2 Crebzf Crlf1 Crtc1 Csf1 Csnk1a1 Csnk1d Csnk1g3 Csnk2a1 Cstf3 Ctdsp1 Ctnnal1
Ctnnb1 Cttn Cuzd1 Cwc22 Cxcl1 Cxcl10 Cxcl12 Cxcr5 Cyb561a3 Cybb Cyp1a1 Cyp2b21 Cyp46a1 Cyp4f17 Cyp4v3 Cyth1 Dab2 Dact3 Dcaf5 Dcc Dclk2 Dclre1a Dctn1 Ddb1 Ddi2
Ddn Ddx17 Ddx19b Ddx3x Ddx3x-ps1 Ddx42 Ddx46 Ddx50 Defb22 Dennd10 Deptor Dgka Dgki Dgkq Dhh Dhx16 Dhx32 Dhx36 Dhx40 Dicer1 Dlg1 Dlg3 Dlx3 Dmxl1 Dnah1
Dnajc13 Dnajc24 Dnajc5 Dnajc7 Dnm1l Doc2b Dock9 Dpep1 Dpp10 Dpp4 Dpp8 Dpy19l3 Dpysl4 Drp2 Dsc2 Dstl1 Dtl Dtna Dtwd1 Dux4 Dvl1 Dyrk2 Dzip3 Ebf4 Ecd
Ecpas Edc4 Eef1a2 Ehbp1 Ehd3 Ehhadh Eif2b5 Eif3a Eif3c Eif4g3 Eif4h Elavl2 Elfn2 Elmo1 Elovl2 Elovl5 Elp2 Emc1 Eml4 Entpd5 Epb41 Epb41l2 Epm2aip1 Epn3 Epor
Eprs1 Eps8l2 Eral1 Erap1 Erbb3 Ercc5 Ermard Ermp1 Ero1b Esf1 Esrp1 Esyt3 Etnk1 Etv2 Eva1a Evpl Exoc5 Exosc9 Ext1 Extl1 Faap100 Fam107b Fam13b Fam149a Fam163b
Fam178b Fam193b Fam20c Fam222a Fam234b Fam76b Fam91a1 Farp2 Fbn1 Fbxl17l1 Fbxl20 Fbxo11 Fchsd1 Fcrla Fdft1 Fem1c Fermt2 Ferry3 Fev Ffar2 Fgb Fgf14 Fgf6 Fgfr2 Fhl1
Fkbp15 Fkbp2 Flcn Flii Flywch2 Fnbp4 Fndc3a Fndc4 Foxa3 Foxe1 Foxl2 Foxp1 Frg1 Frmpd1 Fsaf1 Fscn1 Fsd2 Fut2 Fyttd1 Gaa Gabrd Gabrg1 Gal3st4 Galnt1 Galnt11
Galr3 Ganab Gapdhs Garin5a Gart Gas5 Gata6 Gatb Gbx2 Gch1 Gcn1 Gdf11 Gdi2 Get1 Gga2 Ggct Ggn Ggps1 Ggt7 Ghrl Gigyf2 Git2 Gja6 Gjb4 Glod5
Glp2r Glyctk Glyr1 GM28035 GM37013 GM50478 Gmcl1 Gmds Gmfb Gmip Gna12 Gna14 Gnb3 Gne Gng7 Gnrhr Gns Golgb1 Golim4 Golm1 Golph3 Gopc Gpam Gpbp1 Gpsm1
Gpsm2 Gramd2b Grik3 Grk6 Grm1 Gsk3a Gspt2 Gsr Gtf2i Gtf3c2 Gtse1 Gzmm H2AW H2bc21 H2bl1 H6pd Hacd3 Hacl2 Hap1 Hars1 Hars2 Hcn2 Hcn4 Hdgf Heca
Hectd1 Hepacam Hexd Heyl Hhipl1 Hic1 Hipk3 Hivep3 Hmgcr Hmmr Hnf4a Hnrnpa2b1 Hnrnpa3 Hnrnpd Hnrnpdl Hnrnpf Hnrnph1 Hnrnpm Hnrnpu Hnrnpul1 Homer1 Hoxc4 Hoxd4 Hoxd9 Hpca
Hps6 Hrh3 Hsd17b3 Hsd17b6 Hsd17b7 Hsf2 Hsp90ab1-ps23 Hspa12b Hspb7 Htr2a Htr5b Htr6 Hycc2 Hyou1 Iapp Iars2 Ide Idi1 Idua Ier2 Ifnar1 Ift46 Igf1r Igsf8 Ikbkb
Ikzf5 Il17re Il1r1 Ing2 Inka1 Ino80b Inpp5b Insr Insrr Ints14 Ipo13 Ipo5 Iqsec3 Irak1 Irak2 Ireb2 Irf3 Isl1 Isoc1 Ist1 Itga6 Itgae Itgb1 Itgb5 Itsn2
Jak1 Jam2 Jchain Jmjd1c Jph2 Kank1 Kat2b Kat6b Katnbl1 Kcnab1 Kcnc2 Kcnc3 Kcnd2 Kcnh3 Kcnh6 Kcnip3 Kcnj4 Kcnk2 Kdm3a Kdm5a Kdm5b Kdr Keap1 Khdc4 Khnyn
Kiaa0232 Kiaa1549 Kidins220 Kif16b Kif20a Kif20b Kif22 Kif3c Klf15 Klf16 Klf2 Klf6 Klhl10 Klhl5 Klhl7 Klrb1f Kmt2a Kmt2e Kng2 Knstrn Krt33b Krt71 Krt79 Ky Lad1
Lama1 Lamc1 Lamc3 Lao1 Larp4b Lasp1 Lce1f Lce3d Ldb3 Ldlr Leng8 Lgr4 Lgsn Lifr Lig3 Lin7c Lman1 Lman2l Lmbrd1 LOC100362109 LOC100909928 LOC100910286 LOC100910304 LOC100910524 LOC100910558
LOC100911221 LOC100911950 LOC100912002 LOC100912031 LOC100912041 LOC100912093 LOC100912140 LOC100912167 LOC102546843 LOC102547990 LOC102548022 LOC102548694 LOC102549032 LOC102550950 LOC102550999 LOC102551251 LOC102551634 LOC102551966 LOC102552020 LOC102552343 LOC102553109 LOC102553465 LOC102554078 LOC102554233 LOC102554253
LOC102554740 LOC102555400 LOC102555491 LOC102555617 LOC102556249 LOC102556515 LOC102557498 LOC108449882 LOC680724 Loricrin Lpo Lrfn4 Lrpprc Lrrc27 Lrrc4 Lrrc4b Lrrc51 Lrrc59 Lrrc61 Lrrn2 Lrtm2 Lsm14a Ltbp3 Luc7l1 Luc7l2
Lypd1 Lyst Maf1 Mamstr Man1a2 Man2c1 Map1a Map1b Map3k9 Map4k5 Map7 Mapk4 Mapk9 Mapkap1 Mapkapk5 Mapt Mars1 Masp2 Mast3 Mat2a Matr3 Mbnl2 Mchr1 Mcl1 Mdm4
Med1 Med12 Med15 Med17 Med24 Mef2d Megf6 Men1 Metap1 Mettl17 Mettl25b Mfn1 Mfsd11 Mgat1 Micu2 Minar2 Mki67 Mkrn1 Mks1 Mllt1 Mlxip Mlxipl Mmut Mobp Mogs
Mok Morc3 Mpdz Mpeg1 Mphosph8 Mplkip Mpp2 Mpped1 Mre11 Mroh3 Mrrf Msantd2 Msh2 Mtdh Mthfs Mtif2 Mtmr10 Mtmr4 Mtpap Mtpn Mtrf1 Mtus1 Muc5b MUP8 Myh3
Myo18a Myo1b Myo6 Myorg Mypop Myrip Mzt2 N4bp1 Nab1 Naglt1 Napg Nat8f4 Nbn Ncapd2 Nccrp1 Nckap5l Ncoa1 Ncs1 Ncstn Ndel1 Necab2 Nedd4l Cdk8 Nek4 Nek7
Nek9 Nemf Nf1 Nfam1 Nfat5 Nfia Nfkbid Nfkbiz Nfrkb Nfx1 Nfyb Ngb Nhej1 Nherf1 Nhlrc2 Nhsl2 Nicol1 Ninj2 Nipbl Nipsnap2 Nisch Nit1 Nkap Nktr Ttf1
Nlgn3 Nmnat2 Nol11 Nol4 Nol6 Nono Notch3 Nox1 Npffr2 Nploc4 Nprl2 Nr2f6 Nr3c1 Nr4a3 Nr5a2 Nradd Nrbp2 Nrdc Nrg1 Nrgn Nrm Nsd3 Nsun2 Nsun5 Nt5e
Ntng1 Ntrk2 Nufip2 Numb Nup155 Nup205 Nup37 Nup88 Nxf1 Ocln Oga Ogt Olr1493 Olr59 Ooep Oprk1 Oprm1 Or13p4 Or7a37 Or7d11b-ps1 Orc2 Orc3 Osbpl11 Osbpl1a Osgep
Otub2 Otud4 Otud5 P2rx3 P2rx7 P3h2 Pabpc4 Pabpn1 Padi3 Pafah1b2 Pals1 Pank3 Paqr8 Pard3 Parva Parvg Patz1 Pax1 Pax2 Pax9 Paxbp1 Paxip1 Pbrm1 Pcbp2 Pcdh8
Pcf11 Pclo Pcmtd1 Pcsk9 Pcyt1b Pdcd11 Pdcd4 Pdcl Pde10a Pde6g Pde8a Pdgfrb Pdha1 Pdk2 Pdk4 Pdpk1 Penk Pfkfb2 Pfkm Pgc Pgm1 Phf14 Phf21a Phf24 Phkb
Phkg1 Phlda3 Phospho1 Pi4k2b Pi4kb Pias2 Picalm Pigt Pigy Pik3cb Pip4k2a Pip4k2b Pip4p2 Pip5k1b Pitx3 Pkn1 Pkn2 Pkp1 Pla2g10 Pla2g2d Pla2g3 Pla2g4e Pla2g5 Pla2r1 Plaat1
Plbd1 Plbd2 Plcb4 Plch2 Plekha5 Plekhb2 Pllp Pln Plod1 Pls3 Plxdc1 Plxna3 Pnisr Pnkd Pnma1 Pnn Poglut3 Polb Pold3 Polr2k Polr2m Pomk Pomt1 Pot1 Ppard
Ppat Ppm1a Ppm1j Ppm1k Ppp1r10 Ppp1r12a Ppp1r12b Ppp1r3b Ppp1r7 Ppp2r1a Ppp2r2a Ppp2r5c Ppp3ca Ppp3r1 Ppp4r1 Ppp4r3b Pptc7 Ppwd1 Prc1 Prcp Prdm2 Prepl Prkab2 Prkacb Prkag2
Prkar1b Prkcel1 Prkci Prkd3 Prl2a1 Prl2b1 Prorp Prpf3 Prpf38b Prpf39 Prpf4b Prr5 Prrt1 Prrt4 Prxl2c Psat1 Psme1 Ptbp3 Ptges Ptpa Ptpn3 Ptprf Ptprk Ptprs Ptpru
Purb Qtrt1 Rab10 Rab15 Rab17 Rab24 Rab5a Rab5b Rab6a Rac3 Racgap1 Rai14 Ralyl Ranbp1 Ranbp2 Rangrf Raph1 Rapsn Rasgrf1 Rassf10 Rbbp5 Rbbp6 Rbbp9 Rbis Rbm15
Rbm18 Rbm20 Rbm26 Rbm39 Rbm5 Rbpj Rcc2 Rdx Rec114 Relb Relch Relt Renbp Rev1 Rflna Rfx7 RGD1309310 Rgs14 Rgs17 Rgs4 Rgs6 Rhobtb2 Rhot2 Rimkla Rims2
Rint1 Riok3 Ripk1 Ripk2 Rit2 Rln1 Rmi1 Rnf14 Rnf141 Rnf208 Rnf4 Rnf6 Rnls Rnmt Rnpc3 Rnps1 Rock2 Rpia Rps24 Rps6kb1 Rragc Rrs1-ps9 Rsf1 Rsrc2 Rsrp1
Rtel1 Rtkn Rubcn Rufy3 Rundc3a Rwdd3 Rwdd4 Rxra RYK-PS1 S100a3 S1pr1 Safb Sarm1 Saxo4 Sbf1 Sbf2 Scarb1 Scn10a Scn3b Scn5a Scnn1g Scrn3 Scube1 Scyl3 Sec13
Sec14l2 Sec16a Sec16b Sec24c Sec61a1 Sec63 Secisbp2l Sel1l Sema3c Sema3g Senp2 Senp6 Sephs1 Serinc5 Serp2 Serpinb11 Serpinb12 Serpinb6a Sesn1 Sfrp1 Sft2d2 Sfxn1 Sgpl1 Sgtb Sh3kbp1
Shcbp1 Shox2 Siae Sidt1 Sin3a Sin3b Sipa1l2 Sirt2 Sit1 Ska1 Slbp Slc12a6 Slc14a1 Slc14a2 Slc16a12 Slc16a13 Slc17a4 Slc18a1 Slc18a2 Rfc1 Slc20a2 Slc22a19 Slc22a23 Slc25a10 Slc25a12
Slc25a13 Slc25a42 Slc25a46 Slc26a8 Slc28a3 Slc30a1 Slc30a9 Slc31a1 Slc33a1 Slc34a1 Slc35a3 Slc35a5 Slc35b3 Slc35f1 Slc35f5 Slc38a1 Slc39a14 Slc41a2 Slc4a2 Slc60a1 Slc60a2a Slc6a20b Slc6a9 Slc7a1 Slc9a6
Slc9d1 Slco2a1 Slco2b1 Slfn3 Slit3 Slitrk1 Sltm Smad1 Smad4 Smap2 Smc1b Smc5 Smim15 Snapc5 Snhg11 Snph Snrk Snrnp48 Snupn Snx14 Snx19 Socs2 Son Sorbs3 Spag9
Spata19 Sphk1 Sphkap Spice1 Spmap2 Spsb1 Sptbn1 Srcap Srek1 Srek1ip1 Srpk2 Srpk3 Srrm2 Srsf1 Srsf11 Srsf2 Srsf5 Srsf6 Ss18 Ssc4d Sspn Ssr3 St6gal1 St6galnac3 Stab1
Stag3 Stard13 Stat1 Stat5b Stau2 Steap4 Stk10 Stk17b Stk35 Stk39 Stoml1 Stra6 Strbp Strn Strn4 Stx16 Stx2 Stx4 Stxbp3 Stxbp6 Dst Sun1 Supt20h Sv2b Svil
Svs1 Swt1 Syn1 Syn2 Syn3 Syncrip Syne1 Synj2 Synpo Synpo2l Syt1 Syt13 Sytl1 Tacc2 Tacc3 Taf1d Taf2 Taok1 Tardbp Tas2r119 Tbc1d15 Tbc1d23 Tbc1d31 Tbcd Tbce
Tbl1xr1 Tbx19 Tbx2 Tcaf1 Tcaim Tcf12 Tcf25 Tcf7l2 Tcp11 TCPM1 Tdp2 Tead4 Tex15 Tfap2a Tfcp2 Tfec Tfr2 Tfrc Tgfbr2 Tgfbr3 Tgm2 Tgm3 Tgoln2 Thoc1 Thoc2
Thoc5 Thoc7 Thrb Timcc Timm29 Timp4 Tjp3 Tk1 Tlcd3a Tlcd4 Tm9sf3 Tm9sf4 Tmcc3 Tmed7 Tmem106b Tmem107 Tmem164 TMEM170 Tmem212 Tmem239 Tmem268 Tmem270 Tmem43 Tmem45b Tmem47
Tmem87b Tnmd Tnni1 Tnni2 Tnrc6a Tollip Tom1l2 Top2b Topbp1 Tor1aip2 Tox3 Tpbgl Tpcn2 Tppp3 Tpsb2 Tra2a Traf3ip2 Trak1 Trappc11 Trib1 Trim23 Trim25 TRIM34B Trim46 Trim66
Trmt1l Trmt44 Trpm7 Trpv1 Trpv5 Tsc22d1 Tsnax Tspan2 Tspan5 Ttc27 Ttc3 Tubb4a Tulp2 Tulp3 Tut1 Tut7 Txnrd1 Txnrd3 Tyrp1 Tyw1 Tyw5 U2af1l4 U2surp Uba2 Ube2h
Ube2o Ube2ql1 Ube2z Ube3a Ube4a Ubl3 Ubp1 Ubr2 Ubr4 Ubtd2 Ubtf Ucp3 Ufl1 Uhrf2 Unc45b Unc79 Urb1 Uri1 Usp18 Usp19 Usp34 Usp38 Usp46 Usp47 Usp8
Utp25 Utp6 Vapb Vav2 Vax2 Vcp Vegfa Vil1 Vps16 Vps37d Vps41 Vps52 Vti1a Vwa3a Vwa8 Wac Wdr13 Wdr37 Wdr44 Wdr46 Wdr91 Wfdc21 Wsb1 Xab2 Xiap
Xkr4 Xpo7 Xylt2 Yipf7 Ythdf3 Ywhab Yy1 Zbed3 Zbtb20 Zbtb7b Zc3h11a Zc3h13 Zc3h7a Zcchc12 Zcchc14 Zcchc24 Zcchc3 Zcchc8 Zdhhc17 Zdhhc5 Zfc3h1 ZFP114 Zfp202 Zfp207 Zfp260
Zfp266 Zfp292 Zfp318 Zfp36l2 Zfp386 Zfp420 Zfp423 Zfp451 Zfp513 Zfp575 Zfp592 Zfp61 Zfp655 Zfp672 Zfp68 Zfp704 Zfp758 Zfp780b Zfp84 Zfp874b Zfp958l1 Zfr Zfyve1 Zfyve26 Zic2
Zic4 Zkscan1 Zkscan3 Zmym2 Zmym5 Zmym6 Zmynd11 Zmynd15 ZNF638 Znf865 Znrf1 Zpr1 Zranb2 Zranb3 Zscan10 Zscan12 Zscan26 Zyg11b
